Set: Dioxin Liver 30 GSE62902
Species: Mus musculus
Database: Enrichr library RNA-Seq Disease Gene and Drug Signatures from GEO
Study: GSE62902
Set type: genes differentially expressed between conditions of a GEO RNA-seq study
Resource: http://www.ncbi.nlm.nih.gov/geo/

Up-regulated or higher (498):
2900026A02Rik, Abca6, Abca8a, Abcb4, Abcc2, Abcc3, Abcd2, Abhd2, Abhd6, AC149090, Acad8, Acot3, Acot4, Acox2, Acsf2, Actb, Actg1, Adh1, Adh5, Agpat3, Agxt2, Ahrr, AI314180, AI464131, Akr1a1,
Akr1c14, Alas1, Alb, Aldh16a1, Aldh1b1, Aldh1l1, Aldh4a1, Aldh7a1, Amy1, Angptl3, Antxr2, Anxa7, Aox1, Aox3, Aplp2, Apoa4, Apoa5, Aqp1, Aqp9, Arf1, Arf4, Arg1, Arl6ip1, Atosa, Atp13a3,
Atp2a2, Atp5f1a, Atp5f1b, Atp5pb, Atxn1, Bcap31, Bdh1, Bgn, Bhmt2, Bsg, C8b, Cbr1, Ccdc47, Ccs, Cd36, Cd59a, Cd74, Cdc50b, Cdip1, Cep85, Ces1b, Ces1c, Ces1f, Ces2e, Cfb,
Cfi, Chchd2, Chd9, Chdh, Clic4, Coasy, Cog4, Col14a1, Col3a1, Col4a3, Col9a2, Comt, Copa, Copb1, Copb2, Cox4i1, Cox6a1, Coxfa4, Cp, Cpb2, Cpox, Cpt1a, Creb3l3, Crot, Crp,
Csde1, Csnk1a1, Cth, Ctnna1, Ctsd, Ctsz, Cyb5a, Cyfip2, Cyp1a1, Cyp1b1, Cyp2a12, Cyp2a5, Cyp2c29, Cyp2c50, Cyp2c67, Cyp2c68, Cyp2d10, Cyp2d9, Cyp2f2, Cyp3a44, Cyp4v3, Dbt, Dcn, Dcxr, Ddb1,
Ddx3x, Ddx5, Decr2, Deptor, Derl1, Dhrs1, Dmgdh, Dmxl2, Dpp4, Dst, Dstn, Ech1, Eef1a1, Eef1b2, Eef2, Ehd3, Eif1, Eif1a, Eif3a, Eif4a-ps4, Eif4a1, Eif4a2, Eif4g1, Eif4g3, Eif5,
Eif5a, Elovl5, Eml4, Entpd5, Ephx1, Epn1, Eprs1, Erbb3, Esd, Etnk1, Etnppl, Exoc3, F10, F12, F9, Faah, Fabp1, Fabp2, Fabp5, Fbp1, Fbxw9, Fetub, Fhit, Fmo3, Foxo3,
Fpgs, Ftcd, Fth1, Ftl1, Fuca1, G0s2, G6pc1, Gcdh, Gclc, Gdi2, Gjb2, Atp6-ps, Zfp970, Naa12, Gm28661, Gm29216, Rps7-ps3, Gm8797, Gnas, Gpx1, Gpx4, Gramd1c, Grpel2, Gsap, Gsta1,
Gstm2, Gstm3, Gstp1, Gstp2, Gtf2i, Gulo, H2-Aa, H2-Ab1, H2-D1, H2-Eb1, H2-T23, H6pd, Hacd3, Hadh, Hadha, Hadhb, Hba-a1, Hbb-bs, Hdlbp, Hectd2, Hjurp, Hnf4a, Hpgd, Hpn, Hpx,
Hrg, Hsd11b1, Hsd17b13, Hsd17b2, Hsd17b4, Hsd17b6, Hsp90ab1, Hspa8, Hspa9, Htatip2, Id3, Igfbp1, Il1r1, Il6ra, Il6st, Itih1, Itih5, Itm2b, Ivd, Iyd, Josd1, Krt8, Kyat3, Lap3, Lcat,
Ldb1, Ldha, Ldhd, Lhpp, Lmo7, Lonp1, Lpin2, Lpl, Lrg1, Lrp4, Lrtm1, Ly6e, Ly6a, Mal2, Man1a, Man2b1, Map1lc3b, Mdh1, Mfge8, Mgll, Mia2, Miga1, Mlec, Morf4l2, Msrb3,
mt-Atp6, mt-Co1, mt-Co2, mt-Co3, mt-Nd1, Mup15, Mup17, Mup2, Mup20, Myl6, Mylk, Myo1b, N4bp2l1, Nags, Nbr1, Ncoa4, Ndufv1, Neu1, Nfe2l2, Nisch, Nlrp12, Nlrp6, Nme1, Nme2, Nnmt,
Noct, Nomo1, Notch1, Nptx1, Nqo1, Nr1i3, Ca2, Nucb1, Nucleolin, Nudt7, Nup155, Oat, Ogdh, Oplah, Os9, Osbpl3, P4hb, Pabpc1, Parp9, Pbld2, Pcp4l1, Pdha1, Pebp1, Pepd, Perp,
Pex11a, Pgam1, Pgap1, Pgk1, Pgrmc1, Phb1, Pik3ap1, Pik3c2a, Pik3r1, Pim3, Pja1, Pkm, Plcg1, Plin2, Plpp3, Pls1, Pomp, Por, Ppia, Prelid1, Prkcsh, Proc, Prodh, Prpf6, Psap,
Ptgr3, Ptprb, Rab1b, Rab30, Rack1, Rapgef4, Rbp4, Rdh16, Reln, Retsat, Rnf128, Rpl10, Rpl13a, Rpl18, Rpl18a, Rpl19, Rpl23, Rpl26, Rpl3, Rpl32, Rpl4, Rpl41, Rpl6, Rpl7, Rpl7a,
Rpl9, Rplp0, Rplp1, Rps10, Rps11, Rps14, Rps18, Rps27a, Rps3, Rps3a1, Rps4x, Rps6-ps4, Rps8, Rps9, Rpsa, Rpsa-ps10, Rrbp1, Rxra, Saa1, Sar1b, Sat1, Scp2, Sdc4, Sec14l4, Sec16a,
Sec16b, Sec23a, Sec24a, Secisbp2l, Selenbp1, Selenok, Selenot, Serinc1, Serinc3, Serpina1a, Serpina1b, Serpina1d, Serpina6, Serpinb6a, Serpind1, Serpine1, Setd3, Skp1, Slc12a6, Slc13a3, Slc1a2, Slc20a1, Slc22a1, Slc22a29, Slc22a7,
Slc25a3, Slc35d1, Slc38a6, Slc3a1, Slc3a2, Slc46a3, Slc6a12, Slc6a6, Sod2, Son, Sord, Sparc, Spp2, Sptbn1, Srpra, St3gal4, Stard5, Suclg1, Sult5a1, Tapt1, Tbc1d16, Tbc1d8, Tcf4, Tdo2, Tgm2,
Them7, Timp3, Tiparp, Tnfaip8l1, Tm4sf4, Tm9sf2, Tmem176a, Tmem176b, Tmem59, Tmem86b, Tmsb4x, Tpi1, Trap1, Trf, Trip12, Tsc22d1, Tsc22d3, Tsku, Tspan31, Ttpa, Tuba1b, Tuba4a, Tuba8, Tubb4b, Tufm,
Txn2, Ubb, Ubc, Ubr2, Ucp2, Ugdh, Ugt1a1, Ugt1a6a, Ugt1a6b, Ugt1a9, Ugt2b1, Ugt2b35, Upb1, Uqcrc1, Uqcrc2, Vcp, Vtn, Wipf3, Xdh, Xylb, Zfp36l1, Zkscan3, Zfp445

Down-regulated or lower (496):
Adk, Dbp, Acaa1b, Ddt, Ebpl, Ugt2b5, Selenop, Hamp2, Lect2, Ghr, Mpc2, Gpt2, Gstt1, Chchd10, Pygl, Mug2, Gckr, Mup18, Bhlhe40, Acat3, St6gal1, Rdh11, Gpcpd1, Acadm, Cxcl12,
C9, Ces3b, Cyp3a41a, Fn1, Calr, Xiap, Arrdc3, Gbe1, Sgk2, Mlxipl, Aass, Mup3, Cyb5r3, Sult1a1, Pls3, Cat, Igfbp2, Mup9, Dhcr7, Haao, Tprkb, Ass1, Uroc1, Hal, Ireb2,
Fasn, Apol7a, Sardh, Kif1c, Gck, Agpat2, Rad23b, Serpina3m, Slc25a47, Ces1d, Pdia6, Suclg2, Apoc2l, Stra6l, Mup16, Cyp2c40, Ambp, Gm5641, Dhcr24, Papss2, Anpep, Ttc39c, Ttc36, Tat, Tkfc,
Ctsl, Mup13, Nr1d2, Slc10a1, Il1rap, Nsdhl, mt-Nd5, Fads2, Afm, Cyp3a25, mt-Cytb, Ccl9, Sult2a8, Acat1, Grn, Sucla2, Acat2, Lss, Nqo2, Lipc, Idi1, Cyp2c23, Ugp2, Fgl1, Insig1,
Rsrp1, Hmgb1, Hamp, Kif1b, Rgs16, Prdx1, Clu, Tmem106b, Slco1b2, Slc16a10, Mup14, Cmah, Ugt2b36, Serping1, Agxt, Mrfap1, Eno1, Itih4, Cisd1, Acly, Asl, Serpina3k, Apcs, Gys2, Fads1,
Serpina1e, Sc5d, Slc4a4, Slc29a1, Uox, Sqor, Prkd3, Cps1, Slc17a2, Asgr1, Itih2, Prlr, Ces1e, Cyp17a1, Gm28439, Acsm1, Hmgcs2, Tle5, Acadl, Psme1, Acss2, Srebf1, Slco1a4, Azin1, Ak3,
Cyp2c37, Sema4g, Acsl3, Got2, Srsf5, Apoa1, C4b, Rnase4, Fga, Slc19a2, Hspb8, Cd302, Lars2, Acsm3, Scd1, Slc22a26, Baat, Agmat, Txndc5, Cpn1, Ca8, Slc39a14, Hs3st3b1, Ugt1a5, Cyp2d40,
Pctp, Pla1a, Pklr, Stard4, Lipa, Chp1, Reep6, Mup19, Slc27a5, Mbl2, Orm1, Hs6st1, Agt, Akr1c6, Pde3b, Tspan12, Ahcy, Cald1, Slc27a2, Atp5pf, Kyat1, Slc7a2, GM28046, Hpd, Cyp3a13,
Ifitm2, Mug3-ps, Aldh1a1, mt-Nd6, Eci2, Canx, Gm4952, Hnrnpa2b1, Abcd3, Mtss1, Gstm1, Ces3a, Rnf103, Tmbim6, Akr1c20, Glo1, Mknk2, Cyp2c54, Mat1a, Idh1, Pdk1, Ang, Cyp2c70, Acsl1, Lactb2,
Shmt1, Pah, Mt2, Lifr, Paics, Serpinf2, Hc, Rmnd5a, Apon, Prodh2, Paox, Aldob, Gapdh, Bbox1, Sds, Gjb1, Apof, Tymp, Fgb, Azgp1, Cyp3a11, Ildr2, Kmo, Iqgap2, Aldh3a2,
Slc22a30, Gfra1, Hsd17b10, Anp32a, St6galnac6, Pank1, Gpam, Cpn2, Kng1, Slc25a15, Acaca, Ttr, Lgals9, Qdpr, Glul, Hsp90b1, Atl3, B2m, Cyp2j5, Rgn, Paqr9, Gpld1, Cyp2b9, Mid1ip1, Ebp,
Clmn, Cyp2a4, Tram1, Gch1, Elovl2, H1f0, Tob1, Ptp4a1, Bhmt, Rdx, H2-Q10, Ndrg2, Mgst1, Ugt3a1, Got1, Slco2b1, Cycs, Nnt, Apoc3, Elovl6, Pzp2, Glud1, Adipor2, Phyh, Slc38a4,
C2cd2, Lamp2, Suox, Maob, Fmo2, Slc6a13, Serpinf1, Acox1, Atp11c, Apoh, Ces2a, Prkaa2, Cfh, Cyp51, Apoc1, Apob, Plg, Nit2, Lpin1, Hmgcr, Gldc, Errfi1, Camk2n1, Pcyt2, Col18a1,
Igfbp4, Ehhadh, Pdcd4, Mt1, Hp, Aadac, Akr1d1, Ca14, Dcaf11, Cyp4f14, Inmt, Bche, Mmd, Naa50, Derl2, Abcb11, Alad, Fgg, Acnat2, Acaa2, Slc16a2, Sdc1, Aspg, Rps2, Camk1d,
Eif4b, Afmid, Adh4, Cdc50a, Gpt, Rarres2, Sult3a1, Psen2, Cyp27a1, Hykk, Pon1, Otc, Sdhd, C1ra, Rida, Msmo1, Cmbl, Clec2d, Ugt2a3, Dio1, Pigr, Tlcd2, Cers2, Apoe, Ces1g,
Kng2, Gstm6, Apoa2, Fdps, Osbpl1a, Dpys, Gm28438, Ephx2, Khk, Gc, Carhsp1, Fkbp4, Plcxd2, Fmo1, Cdo1, mt-Nd2, Slc2a2, Pipox, Acsl5, Rdh7, Cyp2e1, Pecr, Aadat, Acsl4, Nfib,
Serpinc1, Qprt, Serpina7, Hacl1, Slc25a44, Nadk, Fdft1, Cyp4a14, Hsd3b3, Hgd, Cyp2b13, Ca3, C1s1, Hsd3b7, Sdc2, Lbp, Sec14l2, Ndfip1, Pck1, Nat8f2, Enpep, Me1, Nipsnap1, Amdhd1, Dgat2,
Cfhr4, Tst, H2-K1, Apoc4, Pten, C4bp, Coq8a, Cyp3a59, Cyp4a10, Mttp, Hibadh, Thrsp, Sephs2, Wfdc21, Sult2a1, Prdx6, Glt1d1, Pcx, Dnajc3, Fgf1, Dpyd, Ifitm3, Tmprss6, Fbxo3, Tef,
Nadk2, Cyp2d26, Cbs, mt-Nd4, Nat8f1, Cyp7a1, Cd164, Etfdh, Cyp2a22, Ahsg, Serpina1c, Gamt, F7, Gnmt, Oaf, Pdia4, Slc17a3, Ptms, Anks4b, Mup11, Upp2, Egfr, Slco1a1, Cyb5b, Cyp2c69,
Apol9b, Sod1, Slc40a1, Dbi, Cebpa, Mug1, Klkb1, Hmgcs1, Aqp8, Rdh9, Mup7, Kynu, Mpc1, Sqle, Acacb, Gls2, Hao1, Acbd5, Gsta3, Slc38a2, Slc38a3
